Silenced gene: CRB2
Species: Homo sapiens
Database: CM4AI KOLF21J CRISPRi Gene Perturbation Atlas, Harmonizome

Up-regulated genes (240):
ABTB1, ACSF2, ACSM4, ACTL10, ADGRG1, AJM1, AMER2, APBB1IP, APLN, APOBEC3A, ARSF, ASB11, ASB8, ATP10B, BATF, BCO1, BDKRB2, BHMT2, BRIX1, BSND, BSX, C16orf54, C1GALT1C1L, C3orf22, C3orf80,
C6orf58, CABP4, CACNA1S, CAMK1G, CAMK2B, CCDC198, CCDC28B, CCNA1, CD160, CD27, CD79A, CD86, CDHR4, CDV3, CEACAM8, CFAP107, CFAP45, CFAP53, CGB2, CHP2, CHRNG, CLCA2, CLEC18A, CLN3, CMKLR1,
CNTNAP3B, CPLANE2, CRAT, CRYAA, CXCR2, CYP17A1, DDX11, DIRAS2, DUOXA1, ELFN2, ERICH6B, FAM153A, FAM228A, FAM240C, FAM25A, FAM90A1, FBXO34, FOCAD, FUNDC1, FZD1, GABRA6, GABRR2, GAD2, GARIN1A, GATA4,
GDI2, GLYATL1B, GNAT2, GOLGA6C, GOLGA8R, GPR61, GPR75, GREM1, GRIN2B, GSC2, H2BK1, HES2, HLF, IFITM5, IGF1, IK, IL17B, IL21R, IL40, IRAK1, IRF7, ISM2, ITGB7, ITIH2, KDM1A,
KDM8, KIF4B, KLF17, KLRC2, KRTAP5-11, KY, LAMB4, LCNL1, LHFPL7, LHX5, LMOD3, LOC124905976, LOC124906892, LRCOL1, LRIT3, LRRC31, LRRC56, LRRC72, LRRIQ4, LY6L, MAGEA2, MATN3, MCHR1, MIA, MIP,
MPP4, MRGPRX3, MRLN, MS4A12, MS4A15, MSH2, MUC1, NAA11, NEUROG1, NFAT5, NHLH2, NIT2, NRN1, NSD2, OBSL1, OLAH, OLFML1, OR11A1, OR2A7, OR2AT4, OR52A5, OR52E5, OTUD6A, OVCH1, OXT,
PABPC1L2B, PALMD, PASD1, PCDHA7, PFN4, PHOX2A, PI16, PKDREJ, PNRC2, POTEI, POU4F1, PRKACA, RAB44, RANBP3L, RASA4, RASL10A, RD3, RGCC, RGSL1, RHAG, RNF43, RP1, RPA4, RPS20, RTF1,
SCN3A, SCN4A, SEPTIN14, SERPINA1, SERPINA11, SFTA2, SLC10A5, SLC22A11, SLC26A1, SLC28A2, SLC2A7, SLC30A1, SLC35G5, SLC6A20, SMAGP, SMYD1, SORT1, SOWAHD, SPAG16, SRC, SULT6B1, SYTL4, TAS2R10, TAS2R5, TBC1D21,
TBPL2, TBX10, TCAF2, TECPR2, TFAP2A, TGM2, THEM5, TLR6, TMCO2, TMEM132E, TMEM151A, TMEM183A, TMEM184A, TMEM71, TMIGD1, TMPRSS15, TMPRSS7, TRIAP1, TRIM10, TRIM50, TSSK4, TSSK6, TYRP1, UBA7, USH1G,
VCX3A, VWF, WAS, WNT8B, ZAP70, ZC3H11D, ZMYND12, ZNF22, ZNF248, ZNF534, ZNF541, ZNF556, ZNF593OS, ZNF683, ZPBP
